Silenced gene: KLF12
Species: Homo sapiens
Database: CM4AI KOLF21J CRISPRi Gene Perturbation Atlas, Harmonizome

Up-regulated genes (215):
MAGEA2, FOXB2, FCGRT, PHOSPHO1, TMEM244, SLC22A16, SLC12A3, HDAC3, OR8H1, PGPEP1L, LY96, CELA3B, PRR15L, ZNF706, OR2AT4, S100A10, TRAF3IP3, SF3B2, TMPRSS12, GAS2L2, EFCAB3, HECW1, PGA3, CCDC198, SSTR1,
H3C3, STMN4, DCST1, ZNF441, GAST, PAX6, PABPN1, FKBPL, TMPRSS11A, ZBTB39, MAP2K3, CD99, F7, TNIP3, FCMR, CTAGE4, EZR, CFAP36, PCDHAC2, VSIR, P2RX2, CPLX4, GPR75, C1GALT1C1L, H4C3,
NPBWR1, SACK1C, GNG13, TMEM132C, CDH19, HCRTR2, HRCT1, RBMXL2, SLC18A1, HS6ST3, ZNF575, TRIM4, CD79A, SLC30A4, GOLGA6B, TMEM95, CDK15, TAS2R30, MS4A5, ALDH8A1, FAM90A26, GJB5, PPP1R3A, ZNF18, CRH,
C17orf78, SEC14L4, DSG3, SERPINA11, ZNF366, SMARCD1, ACSF3, KRTAP5-11, LORICRIN, LIMCH1, BANF2, ESCO1, NUP62, CARD8, APOC4, PCBP4, IMPG1, MAPK12, FGA, KRTAP5-2, CFAP206, TUBAL3, C9orf152, RFPL2, CTAGE9,
GRXCR2, ATP5F1E, SMIM45, LCN1, ANKRD34A, PKD2L1, HBE1, DRD4, AKTIP, POU3F2, SLC26A4, SPINK4, OR52N5, ANP32D, ULBP1, IL12A, DHX15, CELF2, PRND, NEGR1, PRM1, GYPB, NSMCE2, ANKRD33, FAAP100,
CNNM2, LRRN4, MYEOV, C18orf63, CXCL17, STPG3, BIRC3, S100A3, VAV1, IGSF5, GP2, SYNGR1, DNASE1L2, ABCG4, CIBAR2, ADAMTS2, CCDC195, TREML2, MLN, CFAP184, CYP11A1, FRMD8, IL27, APOBEC1, TCAP,
VEZF1, OR52K1, VSX2, PDZD9, DGCR6, ETV3, CPHXL, CALHM1, PDILT, CT55, PTGER4, PPP1R14D, H4C14, FMOD, PRR18, CTSD, MAL, CALHM5, AANAT, SLC25A52, CSNK2A3, UBA7, CS, HHIPL2, SPINT3,
HMGB4, MDFIC2, ZNF534, INTS5, SLC4A4, JRKL, CNOT11, MAGEA12, KLF18, GSTM4, MRPL16, ITK, APLNR, GLP2R, CD22, CFHR4, PNOC, IZUMO4, DPEP2, TMEM35B, ATP1B3, NTN5, COX7B2, OR51L1, H6PD,
HAUS3, DNAJC17, CAPN14, KLRB1, CEMP1, CHRM4, AAR2, ATP6V0A2, OXER1, BEST3, RPL3L, SGCG, GJB7, TAS2R10, GIPC3
